Organism: Homo sapiens
Source: Enrichr library LINCS L1000 CRISPR KO Consensus Sigs
Set type: genes differentially expressed after knockdown, knockout, mutation or overexpression of the named gene
Resource: https://maayanlab.cloud/sigcom-lincs/#/Download

Up-regulated or higher (244):
ACSL1, ADAM19, ADAM9, AGRN, AHSP, ALCAM, ALDH6A1, ALDH7A1, ALOX5, APOBEC3G, ARFGAP3, ARG1, ARHGAP15, ARL4A, ARMCX2, ARNT2, ASXL2, ATG16L1, ATP2B4, ATP6V1D, ATP9A, BCAS3, BCHE, BCL2A1, BNIP3L,
BST2, BTBD1, CAMKK2, CAV2, CCDC47, CCL5, CCR5, CD40, CD48, CD86, CDC42EP3, CDC7, CDCA4, CDH3, CDK13, CENPU, CHI3L1, CHSY1, CITED2, CLC, CLEC10A, CNN3, COMMD8, COPS4, CREB3L2,
CSF2RB, CST3, CST7, CTBS, CTSG, CTSS, CXCL10, CXCL11, CXCL9, CYBB, CYP4B1, CYP4F3, DCXR, DEFA4, DEFB1, DEGS1, DHX40, DMXL2, DNAJA3, DNAJB9, DPYD, DTL, EFNB2, EFNB3, ELANE,
ENC1, ENO2, EPHA4, ERAP1, EREG, ERI2, ESR1, EYA1, FCGR2B, FCGR2C, FECH, FGL2, FKBP1B, FLNA, FLRT3, FXYD2, G3BP2, GALNT1, GGH, GIMAP6, GNG10, GNPTAB, GNS, GOLPH3L, GPR65,
GSAP, GTF3A, GZMA, GZMB, HAL, HBB, HBD, HSD17B11, HSPA13, IARS2, ID4, IGFBP2, IL2RB, IL7R, JAG1, JCHAIN, KAT2B, KCTD12, KLF10, KLHDC10, KLHL2, KLRB1, KYAT3, LAMTOR3, LEF1,
LEPR, LIPT1, LMO4, LPAR6, LSM5, LY75, LY96, LYPD1, LYZ, MAD2L1, MAGED1, MAGEH1, MCFD2, MECOM, MEOX1, MICAL2, MINPP1, MNDA, MRPL40, MRTFB, MS4A3, MSMO1, MT1E, MT1G, MTMR6,
NCAM1, NDUFS4, NFATC3, NIPSNAP2, NKG7, NMT2, NMU, NRGN, NRP1, NSL1, NUDT4, NUP58, NUSAP1, OSBPL8, PAN2, PCLO, PCP4, PDGFC, PDP1, PENK, PFDN5, PHF20, PID1, PLBD1, PLCB1,
PLEKHB2, PLK2, PPA2, PPP3CB, PXMP2, RACGAP1, RASGRP1, RDH11, RGS4, RHOT1, RIPOR2, RNASE2, RNASE3, RNASE6, RNF6, RPA3, RSBN1, S100A9, SAP30, SCARB2, SCN3A, SEC23A, SEC24A, SEC24B, SH3BGRL,
SLBP, SLC26A2, SLC30A1, SLC37A4, SLC3A1, SLC6A14, SLC7A8, SMAD5, SMURF2, SMYD2, SNX10, SOCS2, SPCS3, SRGN, SST, SUCLG2, SYNGR3, TBC1D9, TFEC, TFPI2, TIPRL, TLK2, TM9SF3, TMEM106B, TMEM184C,
TMX4, TNFAIP8, TNFSF10, TPSAB1, TPSB2, TPST2, TRIB2, TXNDC9, UGCG, UQCR11, VEZF1, WDR7, YPEL1, ZFP36L1, ZNF124, ZNF267, ZNF274, ZNF277, ZNF652

Down-regulated or lower (248):
ABLIM1, ACTA1, ACTC1, ACTN2, ACTN4, ADGRE5, ADRA2A, AEBP1, AGR2, AGT, AHNAK2, AHSA1, AK1, AKR1C1, AKR1C2, AKR1C3, ALDOA, AMDHD2, ANGPT1, ANGPTL2, ANOS1, APLNR, AQP3, ASPN, ASS1,
BAG1, BGN, BHLHE41, C1S, C3, CCN1, CCN2, CDC20, CEACAM5, CGA, CH25H, CHGB, CKM, CLTB, COBL, COL10A1, COL15A1, COL1A1, COL9A3, COLEC12, COMP, COQ8A, CRISPLD2, CRYAB, CSRP3,
CTNNB1, CXADR, CXCL14, CXCL5, CXCL8, CYB5R2, CYP26B1, CYP2J2, DDX21, DDX39A, DIPK1A, DKK2, DLK1, DNAJA1, DNAJB2, DNAJC12, DNMT3A, DSP, DST, DTNA, ECM1, EEF1A2, EIF3A, ELN, ENO3,
ENPEP, ENPP2, EPCAM, EPS8L2, ESRP1, ETS2, FABP7, FAR2, FBLN2, FBLN5, FBN2, FGF1, FNBP1, FNDC3B, GAL, GAS1, GNA14, GPC3, GRIA2, HNRNPM, HOPX, HSP90AA1, HSPA1A, HSPA2, HSPB8,
IGFBP3, IGFBP6, IL20RA, INSM1, INSR, IRF6, ISG20, ITM2A, ITPKB, KLF4, KLF6, KLHL41, KRT18, KRT19, KRT7, KRT8, LAMA2, LAMP5, LASP1, LGALS4, LUM, LYPD3, MAGEA1, MAGEA12, MAGEA3,
MAGEA6, MALL, MAP7, MB, MBOAT7, MCM5, MCOLN1, MEIS1, MFAP2, MFAP4, MFAP5, MGLL, MISP, MLLT3, MMP3, MSX1, MTA1, MTCH1, MTCL1, MTUS1, MXRA5, MYBL2, MYBPC1, MYL1, MYL2,
MYOT, NASP, NEBL, NID2, NUCLEOLIN, NUDC, OLFML1, OLFML2A, OLFML2B, OSR2, PABPC4, PAF1, PALLD, PAMR1, PCM1, PCOLCE, PCSK1, PDGFRL, PERP, PHIP, PHLDA2, PIM1, PLA2G2A, PLA2G4C, PLPP2,
PLXDC1, PNN, PODXL, POR, POSTN, PSD3, PTHLH, PUF60, PXDN, RASIP1, RBM25, RBM34, RBM39, RBMS1, RELB, RET, RETREG1, RFTN1, RGS13, RGS5, RUSC1, RUVBL1, SASH1, SCG2, SELENOP,
SERPINB5, SERPING1, SFRP4, SLC7A11, SLCO3A1, SLN, SNRNP70, SOWAHC, SPATS2L, SPINK2, SPON2, SPRED2, SPRR3, SQSTM1, SSBP2, ST3GAL1, STIMATE, STK26, SWAP70, TACC2, TCIRG1, TCP1, TCTA, TFF1, TGFB3,
THBS2, THBS4, TMEM176A, TMEM176B, TNFAIP6, TNNC1, TNNC2, TNNI1, TP53I3, TPM2, TPM3, TPPP3, TRAF3IP2, TRIP6, TRPM3, TSPAN8, TTN, TUBB4B, XPO7, YBX1, YBX3, ZDHHC11, ZDHHC6

Set: MYBPC2
